Gene list: LY2090314_SW 1088
Species: Homo sapiens
Database: Harmonizome dataset Tahoe Therapeutics Tahoe 100M Perturbation Atlas
Description: LY2090314 perturbation in SW 1088 cell line (Tahoe Therapeutics)
Set type: drug perturbation
Association: gene-drug perturbation associations by differential expression of gene following drug perturbation
Measurement: gene expression by RNA-seq

Increased expression (100):
IGFBP3, EXT1, FN1, CALD1, ZSWIM6, PRELID2, GLIS3, CD44, PLOD2, IMMP2L, PDLIM5, TGFBI, PSD3, GBE1, MEF2A, HMGA2, NFAT5, ITGA2, ASPH, HSP90AA1, SBF2, EXOC4, INTS6, MYH9, CLIC4,
KYNU, CRIM1, SEMA5A, TRIO, FAM20C, RAD51B, CLMP, NRXN3, AGAP1, ITGB3BP, RUNX1, LRRFIP1, DCBLD2, AUTS2, TPM4, WWOX, COG6, ZNF638, SERPINE2, MACF1, ALK, SP100, GPATCH8, ANKRD11, ARHGAP10,
SMYD3, PRSS23, ASAP1, TIMP3, CAPZB, CHD9, NECTIN3, GOLGB1, BBS9, PTPN14, NAP1L1, MMAB, SETBP1, CDR2, ABL1, MBD5, NFE2L1, WNK1, AOPEP, SRGAP1, SENP6, CDC42BPA, ARB2A, TAS2R14, SERBP1,
PRKCA, USO1, RBM6, PMEPA1, RBMS3, KMT2C, EHBP1, COA1, ZMIZ1, TNS3, TANK, HSPD1, FBXL7, GALK2, HIVEP2, SOX5, CLIP2, MYCBP2, ZNF395, PTK2, PRMT2, VCL, ERC2, EIF5B, SAMD4A

Decreased expression (100):
COL6A3, SPARC, COL1A2, VIM, TMSB10, SERPINE1, F3, MT2A, GAPDH, B2M, NDRG1, P4HA1, LDHA, HYCC1, CALU, GOLGA4, LOX, HSPA5, ERO1A, SDC4, STC1, FTL, SPTBN1, MAP1B, PDIA3,
PDIA6, P4HB, HLA-C, TOP2A, LOC112694756, TMEM165, RLF, MAP1LC3B, LAMB3, PRRC1, TFPI, COPA, CXCL8, TENT5A, SLC16A1, CANX, WSB1, PLAUR, TNPO3, ITGA3, TFG, ARF4, RHEB, HILPDA, DYNC1LI2,
LMAN1, PKM, HSP90B1, SPAG9, PGK1, MT1X, GARS1, CCNI, MKI67, AHNAK, POLR2A, ATP13A3, IGFBP7, NAMPT, ARL6IP1, SMC4, SETD5, UBC, PTPN12, MSN, ARRDC3, RNF145, KLF7, CLINT1, TPI1,
PPDPF, SERINC3, P4HA2, MARCKS, EIF1, FTH1, BCAR1, NSD3, UGCG, ITGA5, GPBP1, FEM1C, TPX2, NFKBIZ, UBE2D3, KDM5B, CD109, SCFD2, PFN1, LMNA, NBAS, GNB2, SRP54, PJA2, ANXA2
